Organism: Homo sapiens
Source: Enrichr library Kinase Perturbations from GEO
Set type: genes differentially expressed after knockdown, knockout, mutation or overexpression of the named gene
Resource: http://www.ncbi.nlm.nih.gov/geo/

Up-regulated or higher (300):
AACS, AAMDC, AAMP, ACOT7, ACSS2, ACTG2, ADGRL4, ADO, AGBL5, AGPAT3, AHCYL2, AKAP8L, AKAP9, AKR1C4, AKT1S1, ALDH8A1, ALG14, ALG5, ALKBH7, ANAPC10, ANAPC2, ANKRD42, ANXA2, AP1M1, APMAP,
ARHGEF11, ARL8B, ARMC10, ARRDC4, ATP1A1, ATP5MG, B4GALT5, BACE1, BAG4, BBOF1, BFAR, BRD9, C19orf12, C8B, CABLES1, CBFA2T2, CCDC43, CCT6A, CD207, CETN2, CFAP20, CHID1, CLEC18C, CLK1, CNOT8,
CNPY4, COPS8, COX7A2, COX7B, CRBN, CREB3L2, CREM, CROT, CTNNA1, CTRL, CYB5R1, DDX31, DHCR24, DHX35, DIABLO, DLAT, DLG3, DMAC2, DNAJC1, DNAJC3, DPH5, DYNC1H1, DYRK1A, EEF1AKMT2, EEF1B2,
EIF3D, EIF3G, EIF4E2, ELOVL5, ERV3-2, FAIM, FAM149B1, FAM187A, FAM20B, FANCM, FASTKD4, FDPS, FDX1, FGD3, FGGY, FHIT, FITM2, FMR1, FNDC11, FOSL2, FOXE3, FRMD5, GARRE1, GBP3, GLT8D1,
GNA12, GOLM2, GPANK1, GPC3, GPR137, GRAMD2A, HADH, HERC1, HMGN2, HMGN3, HPGDS, HPS6, HSBP1, HSFX1, IFT46, IFT57, IFT88, IGHM, INSIG2, IQSEC1, ITPA, KATNBL1, KDM4D, KIAA0930, KIF13B,
KLHL13, KLHL26, KNL1, KRTCAP2, LCE3D, LDLR, LIMK2, LIN7B, LINC01119, LMCD1, LMO4, LNX2, LOC101927181, LOC81691, LPCAT3, LRP5L, MAIP1, MAP1LC3B, MARCHF6, MARK1, MBD2, MBTPS2, MCRIP1, MED4, MEMO1,
METRNL, MFSD1, MRI1, MRPL52, MRPS10, MRPS28, MSH3, MTCH2, MTFP1, MTFR1L, MTHFSD, MTRFR, MTX2, NDUFB11, NDUFB2, NECTIN3, NFASC, NFS1, NFU1, NFX1, NR2C2, NT5DC1, NUP42, NVL, ODR4,
OGDH, OR2A9P, PALB2, PCK2, PDCD10, PDHA1, PDIA6, PFDN1, PHF1, PI4K2A, PIBF1, PIP4K2B, PLK1, PREB, PRKAR1A, PRMT6, PRR34-AS1, PRR7, PRSS12, PRSS23, PSMC5, PSMD4, PSORS1C2, PTP4A2, PTPRF,
PWP2, RAB11FIP4, RAB8A, RABGAP1L, RBM22, RBMXL1, RCC1, RFK, RFX7, RIPK2, RNF166, RNPS1, RPL10A, RPL14, RPL19, RPL39, RPS11, RPS14, RPS15A, RPS24, RPS27L, RPS3, RTF2, RUFY2, RWDD1,
RXYLT1, SAP30BP, SAR1A, SAV1, SCAF11, SDF2, SERHL2, SH2B1, SH3YL1, SHCBP1, SIAH1, SIK2, SLC22A17, SLC35B3, SLC35E1, SLC6A11, SLC9A9, SLCO4A1, SMAD2, SMAP2, SNAP29, SOX13, SRR, SS18L2, STARD13,
STAT5A, STMN1, SURF4, SVOPL, TAF3, TARBP1, TCF7L2, TENT4B, TFAM, TFPT, THEM4, TM4SF19, TM7SF3, TMED1, TMEM143, TMEM161B, TMEM230, TMEM40, TMEM45B, TMEM68, TRAF6, TRAPPC3, TRIM4, TRMT112, TSC1,
TSFM, TYW1, UBAP2L, UBE2K, UBE2L3, UBE3D, UEVLD, UNC50, USB1, USP19, UTP4, VCP, VEZT, XIST, YBX1, ZFP28, ZFP64, ZNF556, ZNF567, ZNF616, ZNF638, ZNF654, ZNF670, ZNF8, ZNF83

Down-regulated or lower (300):
ABCF1 ACOT13 ACSS1 ACTR8 AGGF1 ALG13 AMOT ANKHD1 ANKRD12 APBB1IP APBB2 ARF1 ARFGAP2 ARHGEF15 ARHGEF19 ARID3A ARL3 ARL6IP4 ARMCX3 ARSK ASAH1 ASB6 ASB8 ATP2A2 ATP5F1C
ATP5MC3 BARD1 BCKDHB BCR BPNT2 BTN1A1 BTN3A2 BTRC BUD31 C8orf76 C9orf78 CCDC90B CCL16 CCNY CCT7 CDH15 CDK5RAP1 CDK7 CEP104 CEP19 CGGBP1 CHKB CHST14 CISD2 CMAS
CMPK1 CNST COA1 COMMD3 COQ2 COX15 COX18 CREB5 CRIPT CRYZL1 CTPS1 CTSL CXXC1 CYP2A7 CZIB DBNDD2 DCAF7 DDT DDX1 DDX23 DDX27 DDX49 DDX50 DENND4C DGCR8
DNMT1 DOK3 DOLK DPP8 DTNB DTNBP1 EARS2 EIF2B5 ELK4 ELP3 ENOSF1 ENTR1 EPC1 EPM2AIP1 ESYT2 ETV5 EVI2B FAM120B FAM199X FBXO28 FBXO4 FBXO9 FLT4 FRAT1 FSD1
FZR1 GDE1 GLRX GOLGA3 GPKOW GSPT1 GTF2E1 GUCD1 GZMM HAUS1 HBEGF HIBCH HIPK2 HMCES HMGXB4 HNRNPH3 HSPA8 HYI IFNGR2 IGFLR1 ILKAP IMPA2 IMPDH1 IMPG2 ITGB1BP1
ITGB8 ITGBL1 JADE1 KCNIP2 KCTD15 KIF14 KLF6 KLHDC10 KPNA5 KPNA6 KRT17 LAMB2 LRRC59 LYPLAL1 MACF1 MAEA MAP2K1 MAP3K13 METTL8 MGA MICB MLH3 MLNR MMADHC MORC4
MOSMO MPI MPP4 MRC2 MUC3A MXD4 MYLIP MYLK NAT10 NBAS NCR2 NDRG3 NDUFA12 NECAB3 NEK6 NELFE NIFK NINJ2 NME2 NOAZFP NOL10 NOTCH1 NSA2 NSMCE4A NTN3
OPN3 OSGIN2 OTULIN PAFAH2 PAGR1 PAICS PARK7 PDF PEBP1 PEX5 PHAX PHF13 PLPP5 PLXNA1 PNKP POLK POU4F1 PRDM2 PRPS1 PRRC2C PSMA1 PSMA5 PSMB1 PSMC4 PSME4
PTCD3 PTGR3 PTK2B PUM1 PURA QDPR RAB13 RAB22A RAB34 RAB3B RAB3GAP2 RAB5A RBBP6 RBM27 RBM45 RBMS1 RDH13 RFX5 RLBP1 RNASEH1 RND1 RNF113A RNFT2 RPA4 RPL18A
RPLP2 RPS16 RSRC1 SAMD14 SCNM1 SEPTIN6 SF3B6 SFSWAP SH3BGRL3 SIKE1 SIPA1L1 SLC39A13 SLC7A6 SMC5 SMUG1 SNRPB2 SNRPD1 SNRPD2 SNRPD3 SNRPF SNU13 SOD1 SOX1 SPAG7 SPCS3
SPEN SPPL2A SRP72 ST13 STAM STEEP1 STK32B STRN3 SUGT1 SUMO1 SYDE1 SYNJ2 SYPL1 TBL1X TCEAL8 TCF25 THOC7 THRIL THUMPD3-AS1 TIGD7 TIMM8B TM2D1 TMEM147 TMEM25 TMEM9B
TNFRSF4 TRAPPC10 TSEN34 TSHZ1 TSKS TUBGCP4 UBE2I UBE3A UBXN7 UCA1 UVRAG VEGFC VTI1B WAC ZMPSTE24 ZMYND10 ZNF106 ZNF174 ZNF24 ZNF410 ZNF462 ZNF502 ZNF839 ZNRF1 ZSCAN26

Gene set: MAP2K1_knockdown_105_GSE27869
Study: GSE27869
